Organism: Homo sapiens
Source: Enrichr library LINCS L1000 Chem Pert
Set type: genes differentially expressed after treatment with a drug or compound
Resource: https://clue.io/

Up-regulated or higher (79):
- ACO2 (aconitase 2)
- ADH5 (alcohol dehydrogenase 5 (class III), chi polypeptide)
- AKT1 (AKT serine/threonine kinase 1)
- ALDH9A1 (aldehyde dehydrogenase 9 family member A1)
- ALDOA (aldolase, fructose-bisphosphate A)
- APOE (apolipoprotein E)
- ARFGAP1 (ARF GTPase activating protein 1)
- ARSL (arylsulfatase L)
- ATP2B2 (ATPase plasma membrane Ca2+ transporting 2)
- B9D2 (B9 domain containing 2)
- BAHD1 (bromo adjacent homology domain containing 1)
- BHMT2 (betaine--homocysteine S-methyltransferase 2)
- BIRC2 (baculoviral IAP repeat containing 2)
- CAPN10 (calpain 10)
- CASKIN2 (CASK interacting protein 2)
- CCKBR (cholecystokinin B receptor)
- CD55 (CD55 molecule (Cromer blood group))
- CD93 (CD93 molecule)
- CDC25B (cell division cycle 25B)
- CDHR1 (cadherin related family member 1)
- CDKN2D (cyclin dependent kinase inhibitor 2D)
- CEP76 (centrosomal protein 76)
- CHD8 (chromodomain helicase DNA binding protein 8)
- CLEC1B (C-type lectin domain family 1 member B)
- CLOCK (clock circadian regulator)
- CMPK1 (cytidine/uridine monophosphate kinase 1)
- COL4A3 (collagen type IV alpha 3 chain)
- CPNE3 (copine 3)
- CPNE6 (copine 6)
- CTDSPL (CTD small phosphatase like)
- CYP2A7 (cytochrome P450 family 2 subfamily A member 7)
- DMPK (DM1 protein kinase)
- DNAH3 (dynein axonemal heavy chain 3)
- EDDM3B (epididymal protein 3B)
- ERLIN1 (ER lipid raft associated 1)
- FGFR3 (fibroblast growth factor receptor 3)
- GAR1 (GAR1 ribonucleoprotein)
- GBE1 (1,4-alpha-glucan branching enzyme 1)
- GRN (granulin precursor)
- GTF2H3 (general transcription factor IIH subunit 3)
- GZMK (granzyme K)
- HADHA (hydroxyacyl-CoA dehydrogenase trifunctional multienzyme complex subunit alpha)
- HEMK1 (HemK methyltransferase 1, mitochondrial release factors N(5)-glutamine)
- HNRNPA3 (heterogeneous nuclear ribonucleoprotein A3)
- HS2ST1 (heparan sulfate 2-O-sulfotransferase 1)
- ISYNA1 (inositol-3-phosphate synthase 1)
- JPT2 (Jupiter microtubule associated homolog 2)
- KIF5C (kinesin family member 5C)
- KLF3-AS1 (KLF3 antisense RNA 1)
- LAMB4 (laminin subunit beta 4)
- NKAPD1 (NKAP domain containing 1)
- NXT1 (nuclear transport factor 2 like export factor 1)
- OPRM1 (opioid receptor mu 1)
- P4HA2 (prolyl 4-hydroxylase subunit alpha 2)
- PGRMC1 (progesterone receptor membrane component 1)
- PLP1 (proteolipid protein 1)
- PLS3 (plastin 3)
- PLSCR2 (phospholipid scramblase 2)
- PLXNA1 (plexin A1)
- PTPRA (protein tyrosine phosphatase receptor type A)
- RFX1 (regulatory factor X1)
- RHOV (ras homolog family member V)
- RPIA (ribose 5-phosphate isomerase A)
- RPL18 (ribosomal protein L18)
- SIKE1 (suppressor of IKBKE 1)
- SLC22A1 (solute carrier family 22 member 1)
- SLC26A1 (solute carrier family 26 member 1)
- SLC29A1 (solute carrier family 29 member 1 (Augustine blood group))
- SLC2A6 (solute carrier family 2 member 6)
- SLC3A2 (solute carrier family 3 member 2)
- SLC5A6 (solute carrier family 5 member 6)
- SPPL2B (signal peptide peptidase like 2B)
- SSTR3 (somatostatin receptor 3)
- STAMBP (STAM binding protein)
- TCF7 (transcription factor 7)
- TLCD3A (TLC domain containing 3A)
- TNFRSF11B (TNF receptor superfamily member 11b)
- ZNF287 (zinc finger protein 287)
- ZNF821 (zinc finger protein 821)

Down-regulated or lower (38):
- ADGRE5 (adhesion G protein-coupled receptor E5)
- AGL (amylo-alpha-1,6-glucosidase and 4-alpha-glucanotransferase)
- AKAP13 (A-kinase anchoring protein 13)
- ALDH1A2 (aldehyde dehydrogenase 1 family member A2)
- ATP5MJ (ATP synthase membrane subunit j)
- BRD3OS (BRD3 opposite strand)
- CACNA1I (calcium voltage-gated channel subunit alpha1 I)
- CALCRL (calcitonin receptor like receptor)
- CCR1 (C-C motif chemokine receptor 1)
- CD8B (CD8 subunit beta)
- CELSR3 (cadherin EGF LAG seven-pass G-type receptor 3)
- CLN3 (CLN3 lysosomal/endosomal transmembrane protein, battenin)
- CNOT6 (CCR4-NOT transcription complex subunit 6)
- COCH (cochlin)
- CPSF7 (cleavage and polyadenylation specific factor 7)
- CRIPT (CXXC repeat containing interactor of PDZ3 domain)
- DNAH3 (dynein axonemal heavy chain 3)
- DOCK9 (dedicator of cytokinesis 9)
- DSN1 (DSN1 component of MIS12 kinetochore complex)
- EAF2 (ELL associated factor 2)
- EPHA3 (EPH receptor A3)
- FKBP4 (FKBP prolyl isomerase 4)
- GRM4 (glutamate metabotropic receptor 4)
- GTF2E2 (general transcription factor IIE subunit 2)
- HBB (hemoglobin subunit beta)
- ICAM3 (intercellular adhesion molecule 3)
- IGHM (immunoglobulin heavy constant mu)
- IL13RA1 (interleukin 13 receptor subunit alpha 1)
- KCNA2 (potassium voltage-gated channel subfamily A member 2)
- KCNK15 (potassium two pore domain channel subfamily K member 15)
- KLHL22 (kelch like family member 22)
- MELK (maternal embryonic leucine zipper kinase)
- MTCL1 (microtubule crosslinking factor 1)
- NENF (neudesin neurotrophic factor)
- PIGB (phosphatidylinositol glycan anchor biosynthesis class B)
- SHTN1 (shootin 1)
- TM4SF1 (transmembrane 4 L six family member 1)
- TOX4 (TOX high mobility group box family member 4)

Gene set: CPC017 HEPG2 6H-bapta-am-10.0
